MSANTD4
Homo sapiens, CM4AI KOLF21J CRISPRi Gene Perturbation Atlas, Harmonizome

Up-regulated genes (240):
ABCG5 ACOT12 ACVRL1 AEBP2 AHSG ALDH3A1 ANGPTL8 ANKRD27 ANKRD53 ANXA13 AP1B1 AP4M1 APLNR APOA5 AQP1 ARHGAP36 ARHGEF2 ARL13A ARL15 ASPA ATOSA B3GNT8 BLOC1S3 BMP1 C11orf87
C1orf216 C7orf57 C8orf48 CA9 CABYR CACNA1I CARD18 CATSPERB CCDC38 CCL24 CD14 CD8B CELSR2 CFAP45 CHRNA6 CIMAP1B CLDN5 CPA4 CTDSP2 CXorf58 CYS1 CYTH4 DACH1 DECR2 DERPC
DHX15 DHX33 DNAAF10 DNAAF4 DNAI7 DTD2 DYNAP EDNRA EIF5AL1 ELOA2 ENGASE ENTPD8 EPC1 EPHA10 ETV3L F2RL2 FAIM2 FAM153A FBXO40 FCRLB FGD2 FMOD FRK GABRA4 GAD1
GAGE12J GALNT1 GALNT15 GALNTL5 GALR3 GATA3 GCNT3 GDF9 GJC2 GMEB1 GMNC GPR12 GPR146 GSTM4 GYPB H2BC1 H4C15 HEATR9 HIGD1C ICAM2 IER5L IL17RA IL2RA IL40 INSRR
INSYN1 ITGBL1 ITPR2 KCNA5 KCNA7 KCNJ9 KDM5B KIF20B KIF21A KLHL24 KLHL33 KMO KYAT1 LACTBL1 LAX1 LBX2 LCNL1 LOC107986837 LPA LRIT3 LRRC73 LTB LVRN LY6G6C LYLDT1
LYZL2 LZIC MEIKIN MGLL MISP MPP4 MS4A12 MS4A14 MSLN MYH13 MYO1G MYOZ2 NIM1K NOTUM NPBWR1 NPHS2 NR1I2 NT5C1B NT5C3A NXPH3 OAS2 OAZ3 ODAM OGFOD3 OR51M1
OR52A5 OR56B2 OTULINL PARP10 PATE2 PBLD PCDHGB4 PDIK1L PHYH PKHD1L1 PKIA PLA2G4D PLEK2 PLGLB2 POF1B POPDC2 POSTN PPM1B PRB4 PROX2 PRR13 PRR18 PRSS55 RAB11FIP5 RAB40B
REDIC1 RGS4 RHCG RIMBP2 RNF133 RNF183 RORC RS1 RTL9 SAMD7 SAP130 SDR9C7 SEC22A SERPINB2 SERPIND1 SFTA2 SLC12A5 SLC30A2 SLC34A1 SLC35A1 SLC36A3 SLC40A1 SLC46A2 SLC5A8 SLC6A17
SLX1B SMAD3 SMG9 SMIM17 SMIM35 SMYD1 SOWAHB SPATA31C1 SPRN SSTR1 STOML3 STX19 SUPT20HL1 TARS2 TEX19 TGM3 TMEM45B TMIGD2 TMIGD3 TMPRSS11F TRAPPC10 TREM1 TRPM2 TRPV6 TTC23L
TWSG1 TYR USH1G USP36 VAPB VIT VTA1 VWA3B ZKSCAN3 ZNF483 ZNF529 ZNF534 ZNF541 ZNF705D ZSCAN4
